Gene set: CRCGN009_HEPG2_24H:M17
Species: Homo sapiens
Database: Harmonizome dataset Carcinogenome Chemical Perturbation Carcinogenicity Signatures
Description: [1,1'-biphenyl]-3,3',4,4'-tetramine tetrahydrochloride 1.25 um perturbation at 24 h in HEPG2 (Carcinogenome)
Set type: small molecule perturbation
Association: gene-small molecule perturbation associations by differential expression of gene following small molecule perturbation
Measurement: gene expression by L1000 assay

Increased expression (18):
- LCN2 (lipocalin 2)
- SNAP25 (synaptosome associated protein 25)
- NUDT9 (nudix hydrolase 9)
- LYN (LYN proto-oncogene, Src family tyrosine kinase)
- HEBP1 (heme binding protein 1)
- HOXA10 (homeobox A10)
- CIAO3 (cytosolic iron-sulfur assembly component 3)
- MOK (MOK protein kinase)
- TIAM1 (TIAM Rac1 associated GEF 1)
- CHMP6 (charged multivesicular body protein 6)
- LPAR2 (lysophosphatidic acid receptor 2)
- CASP2 (caspase 2)
- CCNF (cyclin F)
- STK10 (serine/threonine kinase 10)
- INPP4B (inositol polyphosphate-4-phosphatase type II B)
- CETN3 (centrin 3)
- GSTZ1 (glutathione S-transferase zeta 1)
- KCNK1 (potassium two pore domain channel subfamily K member 1)

Decreased expression (17):
- OXA1L (OXA1L mitochondrial inner membrane insertase)
- COG7 (component of oligomeric golgi complex 7)
- CDC20 (cell division cycle 20)
- TARBP1 (tRNA guanosine 2 -O-methyltransferase TARBP1)
- HERPUD1 (homocysteine inducible ER protein with ubiquitin like domain 1)
- PCNA (proliferating cell nuclear antigen)
- IARS2 (isoleucyl-tRNA synthetase 2, mitochondrial)
- TLR4 (toll like receptor 4)
- MACF1 (microtubule actin crosslinking factor 1)
- EIF5 (eukaryotic translation initiation factor 5)
- SNX11 (sorting nexin 11)
- MVP (major vault protein)
- RFC2 (replication factor C subunit 2)
- CARMIL1 (capping protein regulator and myosin 1 linker 1)
- TBCC (tubulin folding cofactor C)
- NRIP1 (nuclear receptor interacting protein 1)
- ABCF3 (ATP binding cassette subfamily F member 3)
